Set: MGS433 Human hiPSC derived cardiomyocyte endothelin 1 ET1 stimulated v control GSE60291
Species: Homo sapiens
Database: Enrichr library SysMyo Muscle Gene Sets
Study: GSE60291
Set type: genes differentially expressed in disease samples or models against controls
Resource: http://sys-myo.rhcloud.com/

Up-regulated or higher (135):
- KLF5 (KLF transcription factor 5)
- TRIM55 (tripartite motif containing 55)
- SLCO5A1 (solute carrier organic anion transporter family member 5A1)
- CCN2 (cellular communication network factor 2)
- HK2 (hexokinase 2)
- GEM (GTP binding protein overexpressed in skeletal muscle)
- TUBA4A (tubulin alpha 4a)
- NANS (N-acetylneuraminate synthase)
- ENDOD1 (endonuclease domain containing 1)
- PXYLP1 (2-phosphoxylose phosphatase 1)
- JPH1 (junctophilin 1)
- XIRP1 (xin actin binding repeat containing 1)
- HSPH1 (heat shock protein family H (Hsp110) member 1)
- HSPA2 (heat shock protein family A (Hsp70) member 2)
- DLGAP4 (DLG associated protein 4)
- FSTL3 (follistatin like 3)
- RP11-766F14.2
- SLC7A5 (solute carrier family 7 member 5)
- PDYN (prodynorphin)
- SHROOM2 (shroom family member 2)
- ALDH1B1 (aldehyde dehydrogenase 1 family member B1)
- LIPG (lipase G, endothelial type)
- XRCC4 (X-ray repair cross complementing 4)
- SPRY4 (sprouty RTK signaling antagonist 4)
- MELTF (melanotransferrin)
- FHL1 (four and a half LIM domains 1)
- TRPC4 (transient receptor potential cation channel subfamily C member 4)
- NANOS1 (nanos C2HC-type zinc finger 1)
- AMIGO2 (adhesion molecule with Ig like domain 2)
- CSRP1 (cysteine and glycine rich protein 1)
- MAFF (MAF bZIP transcription factor F)
- MIR22HG (MIR22 host gene)
- MAP2K1 (mitogen-activated protein kinase kinase 1)
- NUAK1 (NUAK family kinase 1)
- LIMS2 (LIM zinc finger domain containing 2)
- PROSER2 (proline and serine rich 2)
- SMURF2 (SMAD specific E3 ubiquitin protein ligase 2)
- EHD1 (EH domain containing 1)
- TRIM58 (tripartite motif containing 58)
- PICALM (phosphatidylinositol binding clathrin assembly protein)
- LRRC8A (leucine rich repeat containing 8 VRAC subunit A)
- ANKRD13A (ankyrin repeat domain 13A)
- HES1 (hes family bHLH transcription factor 1)
- ENAH (ENAH actin regulator)
- PABIR2 (PABIR family member 2)
- DUSP4 (dual specificity phosphatase 4)
- ANKRD2 (ankyrin repeat domain 2)
- VSIR (V-set immunoregulatory receptor)
- ITGA6 (integrin subunit alpha 6)
- DDAH1 (dimethylarginine dimethylaminohydrolase 1)
- EPHA2 (EPH receptor A2)
- RP11-309L24.4
- ACVR1 (activin A receptor type 1)
- RFTN1 (raftlin, lipid raft linker 1)
- FOSL2 (FOS like 2, AP-1 transcription factor subunit)
- SIRPA (signal regulatory protein alpha)
- RBP7 (retinol binding protein 7)
- RCAN1 (regulator of calcineurin 1)
- CSPG4 (chondroitin sulfate proteoglycan 4)
- KCNK3 (potassium two pore domain channel subfamily K member 3)
- SIAH2 (siah E3 ubiquitin protein ligase 2)
- CCL4 (C-C motif chemokine ligand 4)
- UBE2J1 (ubiquitin conjugating enzyme E2 J1)
- ST6GAL2 (ST6 beta-galactoside alpha-2,6-sialyltransferase 2)
- MAP2K3 (mitogen-activated protein kinase kinase 3)
- ARSJ (arylsulfatase family member J)
- IFRD1 (interferon related developmental regulator 1)
- PHLDA1 (pleckstrin homology like domain family A member 1)
- RAB4A (RAB4A, member RAS oncogene family)
- ENPEP (glutamyl aminopeptidase)
- LITAF (lipopolysaccharide induced TNF factor)
- SOX9 (SRY-box transcription factor 9)
- FAM43A (family with sequence similarity 43 member A)
- ATG101 (autophagy related 101)
- PPP1R18 (protein phosphatase 1 regulatory subunit 18)
- LRRC8B (leucine rich repeat containing 8 VRAC subunit B)
- FAM110C (family with sequence similarity 110 member C)
- SDC4 (syndecan 4)
- UBASH3B (ubiquitin associated and SH3 domain containing B)
- PDLIM4 (PDZ and LIM domain 4)
- NAV3 (neuron navigator 3)
- AXL (AXL receptor tyrosine kinase)
- SH3RF1 (SH3 domain containing ring finger 1)
- MIR4435-2HG (MIR4435-2 host gene)
- SORBS1 (sorbin and SH3 domain containing 1)
- TMEM178A (transmembrane protein 178A)
- RP11-452D12.1
- IRS2 (insulin receptor substrate 2)
- STK40 (serine/threonine kinase 40)
- SERTAD1 (SERTA domain containing 1)
- LPL (lipoprotein lipase)
- CD200 (CD200 molecule)
- ANXA1 (annexin A1)
- CLIP4 (CAP-Gly domain containing linker protein family member 4)
- IL17B (interleukin 17B)
- DGKD (diacylglycerol kinase delta)
- FLT1 (fms related receptor tyrosine kinase 1)
- FJX1 (four-jointed box kinase 1)
- UGCG (UDP-glucose ceramide glucosyltransferase)
- DUSP6 (dual specificity phosphatase 6)
- GADD45A (growth arrest and DNA damage inducible alpha)
- SYNPO2 (synaptopodin 2)
- DUSP5 (dual specificity phosphatase 5)
- IER2 (immediate early response 2)
- SHROOM3 (shroom family member 3)
- DDIT3 (DNA damage inducible transcript 3)
- LIMS1 (LIM zinc finger domain containing 1)
- PRELID3B (PRELI domain containing 3B)
- SYNJ2 (synaptojanin 2)
- AKAP12 (A-kinase anchoring protein 12)
- RAI14 (retinoic acid induced 14)
- CDK2AP2 (cyclin dependent kinase 2 associated protein 2)
- CLDN1 (claudin 1)
- SLC7A1 (solute carrier family 7 member 1)
- SERPINE1 (serpin family E member 1)
- JAG1 (jagged canonical Notch ligand 1)
- FADS3 (fatty acid desaturase 3)
- ERRFI1 (ERBB receptor feedback inhibitor 1)
- RGS4 (regulator of G protein signaling 4)
- CAV1 (caveolin 1)
- HABP4 (hyaluronan binding protein 4)
- RND3 (Rho family GTPase 3)
- GRAMD2B (GRAM domain containing 2B)
- MYPN (myopalladin)
- DACT1 (dishevelled binding antagonist of beta catenin 1)
- MAP3K7CL (MAP3K7 C-terminal like)
- TRIO (trio Rho guanine nucleotide exchange factor)
- MTCL1 (microtubule crosslinking factor 1)
- THBS1 (thrombospondin 1)
- CTIF (cap binding complex dependent translation initiation factor)
- PXDC1 (PX domain containing 1)
- ZNF469 (zinc finger protein 469)
- ETV5 (ETS variant transcription factor 5)
- RDH10 (retinol dehydrogenase 10)
- PLAU (plasminogen activator, urokinase)
